# cytochalasin B

Organism: Homo sapiens
Source: DSigDB
Evidence: expression signature from Connectivity Map microarrays

Down in MCF7 cells (5):
- FAM30A (family with sequence similarity 30 member A)
- GPRC5B (G protein-coupled receptor class C group 5 member B)
- PPP2R1B (protein phosphatase 2 scaffold subunit Abeta)
- RBM8A (RNA binding motif protein 8A)
- TXNIP (thioredoxin interacting protein)

Up in MCF7 cells (23):
- MIR637 (microRNA 637)
- NEDD9 (neural precursor cell expressed, developmentally down-regulated 9)
- TGFBI (transforming growth factor beta induced)
- EPPK1 (epiplakin 1)
- WEE1 (WEE1 G2 checkpoint kinase)
- PALLD (palladin, cytoskeletal associated protein)
- FERMT2 (FERM domain containing kindlin 2)
- VCL (vinculin)
- ATXN1 (ataxin 1)
- ZYX (zyxin)
- KLHL24 (kelch like family member 24)
- MAFF (MAF bZIP transcription factor F)
- CCNG2 (cyclin G2)
- PDLIM5 (PDZ and LIM domain 5)
- MUS81 (MUS81 structure-specific endonuclease subunit)
- TRAF5 (TNF receptor associated factor 5)
- DUSP4 (dual specificity phosphatase 4)
- MGLL (monoglyceride lipase)
- AREG (amphiregulin)
- SLC7A11 (solute carrier family 7 member 11)
- CRISPLD2 (cysteine rich secretory protein LCCL domain containing 2)
- DAPK3 (death associated protein kinase 3)
- GDF15 (growth differentiation factor 15)
